Organism: Homo sapiens
Source: Harmonizome dataset Carcinogenome Chemical Perturbation Carcinogenicity Signatures
Set type: small molecule perturbation
Association: gene-small molecule perturbation associations by differential expression of gene following small molecule perturbation
Measurement: gene expression by L1000 assay

Increased expression (32):
- CXCL2 (C-X-C motif chemokine ligand 2)
- CIAO3 (cytosolic iron-sulfur assembly component 3)
- PRR15L (proline rich 15 like)
- MELK (maternal embryonic leucine zipper kinase)
- CYCS (cytochrome c, somatic)
- LCN2 (lipocalin 2)
- UBQLN2 (ubiquilin 2)
- GFOD1 (Gfo/Idh/MocA-like oxidoreductase domain containing 1)
- GSTZ1 (glutathione S-transferase zeta 1)
- CHN1 (chimerin 1)
- KCNK1 (potassium two pore domain channel subfamily K member 1)
- TIAM1 (TIAM Rac1 associated GEF 1)
- GPATCH8 (G-patch domain containing 8)
- HLA-DMA (major histocompatibility complex, class II, DM alpha)
- POLR2K (RNA polymerase II, I and III subunit K)
- CARMIL1 (capping protein regulator and myosin 1 linker 1)
- STIMATE (STIM activating enhancer)
- VAV3 (vav guanine nucleotide exchange factor 3)
- HERC6 (HECT and RLD domain containing E3 ubiquitin protein ligase family member 6)
- NME2 (NME/NM23 nucleoside diphosphate kinase 2)
- TNIP1 (TNFAIP3 interacting protein 1)
- STK10 (serine/threonine kinase 10)
- PRRC1 (proline rich coiled-coil 1)
- BCAT1 (branched chain amino acid transaminase 1)
- HOXA10 (homeobox A10)
- GATA2 (GATA binding protein 2)
- VGLL4 (vestigial like family member 4)
- DCUN1D4 (defective in cullin neddylation 1 domain containing 4)
- MCUR1 (mitochondrial calcium uniporter regulator 1)
- TEX10 (testis expressed 10)
- MINDY1 (MINDY lysine 48 deubiquitinase 1)
- CLINT1 (clathrin interactor 1)

Decreased expression (41):
TRIB3, OXA1L, TLCD3A, LDHD, IDH1, WDR7, CCDC86, DNAJA3, TNFRSF21, ACAA1, ADI1, GLOD4, CDC20, EIF5, ITGB1BP1, DNMT1, POLR2I, KDM3A, IARS2, MTFR1, PEG10, TLR4, ZNF586, TRAP1, ERBB2,
CRK, CCNB2, TRAPPC6A, MYOG, ASAH1, CHMP4B, HMG20B, FASTKD5, ZNF227, MYBPC2, ABLIM3, ACADSB, FGD6, RAB11FIP5, USP6NL, TNNI1

Set: CRCGN010_HEPG2_24H:H16
chlorendic acid 4.97 um perturbation at 24 h in HEPG2 (Carcinogenome)
